# BRD-K54687541_3-isobutyl-6-{4-[3-(trifluoromethyl)phenyl]piperazin-1-yl}pyrimidine-2,4(1H,3H)-dione_PC3_24.0_h_10.0_um

Organism: Homo sapiens
Source: Harmonizome dataset LINCS L1000 CMAP Signatures of Differentially Expressed Genes for Small Molecules
Set type: small molecule perturbation
Association: gene-small molecule associations by differential expression of gene following small molecule perturbation
Measurement: gene expression by L1000 assay

Increased expression (63):
THBS2, H2BC8, ERBB4, FOS, ACKR3, SDC2, BMP2, IGL, CLU, IGFBP5, 1060P11.3, GADD45B, CDKN1A, JAG1, PCK1, KLF6, HSPA1A, IGLL3P, PFKFB3, DPYSL3, DCLK1, TUBA1A, CA4, ITM2C, CD9,
CLIC5, ASPN, GPNMB, TSPAN7, MIR22HG, ZNF91, PLEKHB2, CXCL13, EMP1, SERINC3, INHBA, GPRC5B, TMSB15A, PMAIP1, ATF3, PPP1R16B, ZNF423, MCOLN1, STAB1, LRRC15, ID2, IGKC, RCBTB2, IGFBP3, ID1,
PDE2A, GLIPR1, SERPINF1, RYBP, CADM1, GUSBP11, PRKCI, H2AC8, CCN5, TCF4, ID4, ALDOC, SOX4

Decreased expression (70):
- SUCLG2 (succinate-CoA ligase GDP-forming subunit beta)
- ALDH1A1 (aldehyde dehydrogenase 1 family member A1)
- PFKM (phosphofructokinase, muscle)
- POLE2 (DNA polymerase epsilon 2, accessory subunit)
- PROM1 (prominin 1)
- CNPY2 (canopy FGF signaling regulator 2)
- NUP43 (nucleoporin 43)
- CALR (calreticulin)
- VWA8 (von Willebrand factor A domain containing 8)
- EHBP1 (EH domain binding protein 1)
- RWDD2B (RWD domain containing 2B)
- GOLGA8A (golgin A8 family member A)
- ASCC3 (activating signal cointegrator 1 complex subunit 3)
- TOM1L1 (target of myb1 like 1 membrane trafficking protein)
- NQO1 (NAD(P)H quinone dehydrogenase 1)
- KRT7 (keratin 7)
- HOXC6 (homeobox C6)
- AK1 (adenylate kinase 1)
- KPNB1 (karyopherin subunit beta 1)
- CDC25B (cell division cycle 25B)
- PITX1 (paired like homeodomain 1)
- SMARCA1 (SNF2 related chromatin remodeling ATPase 1)
- CD44 (CD44 molecule (IN blood group))
- BEX3 (brain expressed X-linked 3)
- DKK1 (dickkopf Wnt signaling pathway inhibitor 1)
- ACO1 (aconitase 1)
- TNFSF10 (TNF superfamily member 10)
- ME1 (malic enzyme 1)
- PNKP (polynucleotide kinase 3'-phosphatase)
- NDUFA3 (NADH:ubiquinone oxidoreductase subunit A3)
- OXA1L (OXA1L mitochondrial inner membrane insertase)
- SUV39H1 (SUV39H1 histone lysine methyltransferase)
- UQCR10 (ubiquinol-cytochrome c reductase, complex III subunit X)
- LAMA3 (laminin subunit alpha 3)
- COG4 (component of oligomeric golgi complex 4)
- RAD9A (RAD9 checkpoint clamp component A)
- PLSCR3 (phospholipid scramblase 3)
- ARFIP2 (ARF interacting protein 2)
- STUB1 (STIP1 homology and U-box containing protein 1)
- NME4 (NME/NM23 nucleoside diphosphate kinase 4)
- HDDC2 (HD domain containing 2)
- LRP10 (LDL receptor related protein 10)
- DRAP1 (DR1 associated protein 1)
- SUB1 (SUB1 regulator of transcription)
- ABCC3 (ATP binding cassette subfamily C member 3)
- TAF10 (TATA-box binding protein associated factor 10)
- EXOSC8 (exosome component 8)
- DESI1 (desumoylating isopeptidase 1)
- ORMDL2 (ORMDL sphingolipid biosynthesis regulator 2)
- POP5 (POP5 ribonuclease P/MRP subunit)
- CDK4 (cyclin dependent kinase 4)
- IGF2BP3 (insulin like growth factor 2 mRNA binding protein 3)
- RFC2 (replication factor C subunit 2)
- TCN1 (transcobalamin 1)
- MRPS16 (mitochondrial ribosomal protein S16)
- MRPL57 (mitochondrial ribosomal protein L57)
- TPCN1 (two pore segment channel 1)
- SFRP1 (secreted frizzled related protein 1)
- ETFB (electron transfer flavoprotein subunit beta)
- MANSC1 (MANSC domain containing 1)
- UCP2 (uncoupling protein 2)
- FBXO9 (F-box protein 9)
- NMI (N-myc and STAT interactor)
- MAPK13 (mitogen-activated protein kinase 13)
- RXYLT1 (ribitol xylosyltransferase 1)
- LOXL1 (lysyl oxidase like 1)
- ANK3 (ankyrin 3)
- ABLIM1 (actin binding LIM protein 1)
- TRIP6 (thyroid hormone receptor interactor 6)
- NDUFAF3 (NADH:ubiquinone oxidoreductase complex assembly factor 3)
